Organism: Mus musculus
Source: Enrichr library TF Perturbations Followed by Expression
Set type: genes differentially expressed after knockdown, knockout, mutation or overexpression of the named gene
Resource: http://www.ncbi.nlm.nih.gov/geo/

Up-regulated or higher (126):
Ackr3, Acp5, Acrv1, Actn3, Adamts15, Ahsp, Akap6, Alad, Alas2, Aldh1a3, Amph, Antxr1, Arhgef3, Art4, Asb17, Asns, Blvrb, Bmp6, Brwd3, Cbln1, Cdkn2b, Cenpe, Cep290, Chac1, Chm,
Cldn22, Clrn1, Cndp1, Cnmd, Cpm, Crnde, Ctse, Dcx, Dek, Dlx5, Dpy19l4, Drd2, Dusp22, Dync2h1, Elavl4, Emx2, Epor, Ermap, Esf1, Fam107a, Fhl5, Foxn1, Gata1, Gfi1b, Gypa,
Hal, Hemgn, Hmgb4, Hmgn5, Hook1, Icam4, Ifit2, Ift74, Izumo3, Jade3, Kcne3, Kcnn4, Kcnq1ot1, Kel, Klf1, Klk5, Lhx1, Lyrm7, Lyzl1, Malsu1, Pcm1, Megf10, Mki67, Mkrn2os, Mpo,
Mrpl22, MT2A, Mtarc1, Naalad2, Ncf4, Nefm, Ngrn, Nlrp5, Nol8, NR1I4, Ofd1, Osbpl5, Padi2, Pcdhb1, Pdzk1ip1, Pf4, Pla2g12b, Pou4f1, Ppbp, Ppp1r1c, Psma8, Pgf, Ptpn4, Rccd1, Rhd,
Rwdd3, Sh3gl3, Shisa2, Slc30a10, Slc4a1, Smpdl3a, Sorcs2, St8sia6, Syce1l, Tab3, Taf6l, Tal1, Tdrd5, Tmem163, Tmem176b, Tmem35a, Tmsb15a, Tnxb, Tppp, Tpr, Vtn, Vwc2l, Vwf, Was, Zbtb41,
Zfhx4

Down-regulated or lower (303):
Abcc4, Abhd3, Adamts19, Agl, Akr1b10, Aldh1a1, Aldh1a2, Aldh3a2, Alg6, Alpk2, Ano9, Apcdd1, Apobec2, Apobec4, Arf4, Atp10a, Atp23, Bach1, Bach2, Bambi, Bdh1, Blvra, Bmp2, Bmp4, Bmper,
Cacna2d3, Carmil1, Casp8, Catsperd, Cbln4, Ccdc112, Ccn2, Cd200, Cdh1, Ceacam1, Cela1, Cers3, Cfap65, Chl1, Chrnb1, Cldn23, Cldn8, Clic6, Cmbl, Cnr1, Cntn6, Cntnap4, Col11a1, Col11a2, Col14a1,
Col4a5, Col5a3, Cox7a1, Cpa6, Cped1, Cpne8, Crim1, Crip3, Cryab, Cybrd1, Cyp46a1, Dct, Ddx4, Decr2, Dguok, Dkk1, Dkk2, Dkk3, Dmkn, Dnase1, Dnase1l1, Dner, Dnttip1, Dpp4, Ebag9,
Ebf4, Efemp1, Ehhadh, Elf1, Elmo3, Eno1, Eno4, Enpp1, Ephb4, Fads6, Fam20a, Fap, Fbxl4, Fbxo11, Fbxo33, Fgfbp3, Firre, Flot2, Fndc3b, Fos, Fosb, Fras1, Frem2, Frrs1, Fubp3,
Fxyd3, Gas1, Gata3, Gbx2, Gdf10, Gfra3, Gk5, Gna13, Gpc2, Gstt2, Gtf2f2, Hacd1, Hao1, Hapln1, Hdac8, Hfe, Hipk3, Hmgcs2, Hmx2, Hoxb1, Hps5, Hsd3b7, Hyi, Ice1, Idi2,
Ifitm3, Igfbpl1, Il18, Ildr1, Inha, Irf6, Irs1, Irs4, Islr, Islr2, Itga6, Itgbl1, Izumo4, Kcnc2, Kcne1, Kcnq3, Kctd12, Kera, Kif26a, Kif26b, Klf4, Klhl42, Krt19, Krt23, Krt7,
Lamb3, Ldoc1, Lhfpl6, Lhx2, Liph, Lmo4, Lratd1, Lrrtm1, Lsamp, Lum, Ly6h, Lypd6, Lypd6b, Fez1, Manba, Maob, Mei4, Mettl23, Mgll, Micall2, Mid1ip1, Miga1, Mirlet7d, Mkrn3, Mmachc,
Mmp13, Msx1, Msx2, Myot, Myzap, Nalcn, Napepld, Nckap5, Nherf1, Nipsnap2, Nle1, Noct, Noxo1, Npdc1, Nptx1, Tec, Nrp2, Nuak1, Nxpe4, Ogt, Olfm2, Otx2, Oxsr1, P2ry6, Pabir2,
Padi4, Pag1, Paqr6, Parp14, Pawr, Pcolce, Pdk2, Pdlim2, Perp, Phactr1, Pitx2, Plekhd1, Pmel, Pnkp, Pof1b, Pon3, Ppm1j, Ppp1r36, Prdm1, Procr, Prss56, Pth1r, Pthlh, Ptn, Pmp22,
Pygl, Rab33b, Radil, Rapgef2, Rasl11b, Rassf6, Rbl2, Rbm45, Rdh10, Rdh11, Ret, Rfxap, Rgs10, Rmdn2, Rnf135, Rnf6, Rpa3, Rprm, Sertad4, Sgk1, Ska3, Slc30a4, Slc35f3, Slc36a4, Slc38a4,
Slc44a3, Smco4, Smim13, Smim5, Smpx, Snx7, Sorcs1, Sox17, Sox2, SOX2-OT, Sp8, Spag1, Spink2, Srgap1, Ssh3, Sstr1, Stard8, Sting1, Svopl, Synm, Syt14, Taf1a, Tapbpl, Tent5a, Tgfb2,
Th, Thbs1, Thg1l, Timp3, Tle1, Tle6, Tmed8, Tmprss5, Tnfsf13, Tor4a, Tspoap1, Ttr, Tubd1, Tulp2, Txndc16, Uap1, Unkl, Ush1c, Usp18, Vit, Vnn1, Vwc2, Wnt5a, Zbtb4, Zic1,
Zic2, Sp2, Zscan18

Set: DLX5 DEFICIENCY MOUSE GSE22381 CREEDSID GENE 383
Study: GSE22381
